# CPC014 HT29 6H-ei-228-10.0

Organism: Homo sapiens
Source: Enrichr library LINCS L1000 Chem Pert
Set type: genes differentially expressed after treatment with a drug or compound
Resource: https://clue.io/

Up-regulated or higher (31):
- CBLL1 (Cbl proto-oncogene like 1)
- GJD2 (gap junction protein delta 2)
- SNCA (synuclein alpha)
- DBH (dopamine beta-hydroxylase)
- STX1A (syntaxin 1A)
- GRIK1 (glutamate ionotropic receptor kainate type subunit 1)
- BCR (BCR activator of RhoGEF and GTPase)
- OGFRL1 (opioid growth factor receptor like 1)
- C2CD5 (C2 calcium dependent domain containing 5)
- ST8SIA3 (ST8 alpha-N-acetyl-neuraminide alpha-2,8-sialyltransferase 3)
- CDC14A (cell division cycle 14A)
- GRID2 (glutamate ionotropic receptor delta type subunit 2)
- ATXN10 (ataxin 10)
- COQ8A (coenzyme Q8A)
- HEY1 (hes related family bHLH transcription factor with YRPW motif 1)
- CDHR1 (cadherin related family member 1)
- CAT (catalase)
- APOOL (apolipoprotein O like)
- ACTL7B (actin like 7B)
- ERLIN1 (ER lipid raft associated 1)
- C5 (complement C5)
- IDUA (alpha-L-iduronidase)
- MFNG (MFNG O-fucosylpeptide 3-beta-N-acetylglucosaminyltransferase)
- JUN (Jun proto-oncogene, AP-1 transcription factor subunit)
- DNAJC6 (DnaJ heat shock protein family (Hsp40) member C6)
- PTGDR (prostaglandin D2 receptor)
- CEP72 (centrosomal protein 72)
- ADH5 (alcohol dehydrogenase 5 (class III), chi polypeptide)
- CEP76 (centrosomal protein 76)
- MAIP1 (matrix AAA peptidase interacting protein 1)
- ASRGL1 (asparaginase and isoaspartyl peptidase 1)

Down-regulated or lower (8):
CAPZB, MTCL1, ATRX, TBX10, LHCGR, AURKA, DLEC1, IKBKE
